CPC016 A549 6H-h-8-10.0
Homo sapiens, Enrichr library LINCS L1000 Chem Pert

Set type: genes differentially expressed after treatment with a drug or compound
Resource: https://clue.io/

Up-regulated or higher (129):
ACD, ACLY, AKAP8, ASAP2, B9D2, CAPN6, CASKIN2, CD40, CDC14A, CDH3, CEP104, CEP76, COPS7B, CPD, DBI, DCAF11, DDB2, DDX28, DNAJC6, ETF1, ETS1, FBXO9, GABPB1, GFAP, HAX1,
HBB, HNRNPA3, HSPA1L, HTR5A, HUNK, HUS1, ICAM2, ID4, IFNGR1, IFT81, IGHM, IGHMBP2, IL12A, IL22RA1, INHBE, ITGA2, ITGB1BP1, ITGBL1, ITPR1, JUN, KAT8, KCND2, KDM4A, KDM5B, KIAA0509,
KIF18B, KIF22, L1CAM, LDB1, LILRB3, LMO4, LPCAT4, LSM14A, MAP2K2, MARS1, MEIS3P1, MLEC, MPP3, MPZL1, MSX1, MT1G, MTMR7, NAV2, NBR1, NCR3, NPAS2, NPRL3, NR2E3, NR4A2, NRIP3,
NRP1, NRXN2, NUDT18, P2RY2, PCBD1, PCNA, PGAM1, PHKA1, PIGF, PLCE1, POU4F2, PPFIBP2, PPIA, PPIC, PPP1CA, PREPL, PRNP, PRPF18, PRPSAP2, PRR14, PTGDR, PTPN22, PVR, RTN3, SLC26A1,
SMC3, SOS2, ST8SIA3, SYNRG, TAF4, TAF6, TALDO1, TANC2, TAOK2, TAPBPL, TAX1BP1, TBC1D1, TCF12, TGFBR2, THAP9, TJAP1, TM4SF1, TMT1A, TNFRSF25, UBR7, USP15, WNT7A, WSB1, WSB2, XK,
YIPF1, YME1L1, ZBTB24, ZKSCAN4

Down-regulated or lower (74):
ALDH6A1, ARHGAP25, NTRK2, ADSS2, ATP2A3, HCG4, CHKA, GDI2, TGFBR2, EHD1, AKR1C1, DYNC2LI1, CEACAM5, LRRC15, PNLIPRP2, ADGRB3, BLK, CD207, DNAL4, EGFR, ASAP3, BBX, GHITM, ATP5MJ, CDC42BPA,
ESRRA, C9, BABAM2, CPS1, ATRX, AP3S2, ESS2, CASP10, GPAA1, CPS1-IT1, GGA1, NR2F6, CACNB1, CIB2, BTC, C6orf62, TNFRSF4, CEP83, MKNK1, ACADL, EIF1AX, EEF1G, DEPDC5, ABHD5, CENPM,
ASGR2, DHRS2, CHD3, CES2, DENR, CRY2, GRIN1, CALM1, BIN1, CCDC92, GOLGB1, ARHGAP15, FPR2, APOC4, HADH, CEP85, DKC1, ABCA2, AOX1, ST3GAL6, DLG3, DSP, CHI3L1, CYTL1
